# CPC007 PC3 24H-ncgc00165289-01-10.0

Organism: Homo sapiens
Source: Enrichr library LINCS L1000 Chem Pert
Set type: genes differentially expressed after treatment with a drug or compound
Resource: https://clue.io/

Up-regulated or higher (52):
- ADGRV1 (adhesion G protein-coupled receptor V1)
- ADM (adrenomedullin)
- APAF1 (apoptotic peptidase activating factor 1)
- ARG2 (arginase 2)
- ARHGEF17 (Rho guanine nucleotide exchange factor 17)
- ASMTL (acetylserotonin O-methyltransferase like)
- ATP2B1 (ATPase plasma membrane Ca2+ transporting 1)
- ATP9B (ATPase phospholipid transporting 9B)
- AURKA (aurora kinase A)
- C1QB (complement C1q B chain)
- CARMIL1 (capping protein regulator and myosin 1 linker 1)
- CCHCR1 (coiled-coil alpha-helical rod protein 1)
- CLN8 (CLN8 transmembrane ER and ERGIC protein)
- CORO1A (coronin 1A)
- CTBP2 (C-terminal binding protein 2)
- CTRB2 (chymotrypsinogen B2)
- CUL9 (cullin 9)
- DICER1 (dicer 1, ribonuclease III)
- EFCAB11 (EF-hand calcium binding domain 11)
- EIF2B3 (eukaryotic translation initiation factor 2B subunit gamma)
- EMC7 (ER membrane protein complex subunit 7)
- FBLN1 (fibulin 1)
- H2BC8 (H2B clustered histone 8)
- HERC6 (HECT and RLD domain containing E3 ubiquitin protein ligase family member 6)
- HMOX1 (heme oxygenase 1)
- HOMER2 (homer scaffold protein 2)
- HROB (homologous recombination factor with OB-fold)
- IFT74 (intraflagellar transport 74)
- KDM4C (lysine demethylase 4C)
- LHX1 (LIM homeobox 1)
- MAP2K2 (mitogen-activated protein kinase kinase 2)
- MCM3 (minichromosome maintenance complex component 3)
- MEIS3P1 (Meis homeobox 3 pseudogene 1)
- MTMR7 (myotubularin related protein 7)
- NBR1 (NBR1 autophagy cargo receptor)
- NCR3 (natural cytotoxicity triggering receptor 3)
- NFATC3 (nuclear factor of activated T cells 3)
- NOSIP (nitric oxide synthase interacting protein)
- NQO2 (N-ribosyldihydronicotinamide:quinone dehydrogenase 2)
- NR4A2 (nuclear receptor subfamily 4 group A member 2)
- OXCT1 (3-oxoacid CoA-transferase 1)
- PAPOLB (poly(A) polymerase beta)
- PHKB (phosphorylase kinase regulatory subunit beta)
- PLGRKT (plasminogen receptor with a C-terminal lysine)
- PPWD1 (peptidylprolyl isomerase domain and WD repeat containing 1)
- PTPN21 (protein tyrosine phosphatase non-receptor type 21)
- RPN1 (ribophorin I)
- SMYD3 (SET and MYND domain containing 3)
- SUB1 (SUB1 regulator of transcription)
- TAFAZZIN (tafazzin, phospholipid-lysophospholipid transacylase)
- TAOK2 (TAO kinase 2)
- ZBTB35 (zinc finger and BTB domain containing 35)

Down-regulated or lower (75):
PTPN13 EFR3B C2orf72 MELK ELAVL4 AHCYL2 RUVBL1 CES3 MYL9 CLCN4 CYLC1 NUS1P3 COLGALT2 CD300A COPB2 ATXN7L1 DDX3X DUSP3 KCND3 AMZ2 ADGRA2 CCL18 FOLH1 PTGER4 IKBKE
METTL4 PAFAH1B3 QTGAL DHRS12 AASS PRSS22 CLPP POU3F2 ACTB DNASE2 CD209 SLC5A6 TM9SF3 CDKN1A ITGBL1 AGGF1 MTERF3 HSPH1 DMPK AP2B1 RPAP1 RECK ACTA1 IL1A B3GALT1
ZNF862 COCH STK17A C14orf93 AKR1C1 CRB1 IGFBP1 EPRS1 TMEM267 ASTN1 ADI1 LOC100170939 NOC2L PPID ZMIZ1 ANO10 TRIM2 CASKIN2 ARL1 LSR CACTIN CEP97 CNPPD1 MAPKAPK2 C2orf68
